Hypoxia-Regulated Non-Coding Rnas Endothelial GSE118530 1
Homo sapiens, Enrichr library RNAseq Automatic GEO Signatures Human

Study: GSE118530
Set type: genes differentially expressed between conditions of a GEO RNA-seq study

Up-regulated or higher (250):
RB1 TNS1 SDAD1P1 DUSP6 PLXNA3 INHBA P4HA2 PRDM1 PFKFB3 JCAD BNIP3L ADGRG6 TSPAN18 ATAD2 SH3RF3 SAP30 PLOD2 F2RL1 ERO1A SOX4 SULF2 PTPRB CCNY FLRT2 NARF
JUP ALDOA P4HA1 MT2A PCNT SLC6A6 PCDH10 ENO1 KLHL3 APCDD1L DDIT4 ARRDC3 GLCE PDGFB FNBP1L RP4-539M6.19 MTMR12 HELLS KDM3A GADD45B TNFRSF11A ITPR1 SHANK3 HIVEP1 CHST2
PKM SESN2 IGFBP3 PLK2 SYNPO ANGPTL4 POFUT4 SUSD5 CLEC2B LRRC32 IFI27 CREB3L2 STC1 PPP1R3C CDK19 TUBA1A CHSY1 MT1M SLC30A1 CNTNAP3B CBX2 CELF2 DUSP1 AL023875.1 PTGIS
DOCK9 ZNF292 SLC2A1 BTG2 CHAF1A PPP1R16B ZBTB1 ARHGEF28 AC240274.1 MXI1 SLC16A3 KDM4B RLF IGF1R SNX33 DNAH8 SLC9C2 HNRNPM CXCR4 MT1E TMEM131L TM4SF18 CASP2 FAM13A HES1
ENO2 TCAF2 LIMCH1 ABCA1 PPME1 TNFSF15 ZNF395 CMIP KDM5B RP11-641D5.1 NPIPB6 KLHL20 NOTCH1 PFKFB4 PRKY APLN ZCCHC2 BTG1 NREP SLC2A3 BMP4 SGIP1 TNFRSF10B PDK1 HK2
ST13P15 FAT4 NAV1 MAP2K1 YPEL2 CALCRL GALNT4 CLK1 PRKCA RORA KLF7 PEG10 ZMIZ1 ZMYND8 ACER2 MLXIP ANKS1A EGLN1 TMCC1 LBH POC1B-GALNT4 SLC8A3 EGLN3 BACH1 ABLIM1
ITPKB FAM219A MGAT5 DIPK2A VLDLR CFAP44 KCTD16 REP15 ZNF654 LPCAT2 PIK3R1 ENC1 RASSF2 AKAP12 C1orf21 MBOAT7 BNIP3 CHN1 RNF145 NDRG1 LIMS4 HIC1 JADE2 RASSF4 SERTAD4
ANKZF1 EFNA1 DTL CH17-264B6.4 BACE2 FNDC3B DNMBP TLE1 EML5 MT1G MEF2A CCNE2 EDN1 WEE1 APAF1 DPYSL2 CH17-258A22.4 ZNF704 TRIB2 CFAP96 FOXC1 LRRC8C CXADR MNMIP1 NEDD9
CSGALNACT1 DEPP1 VEGFA TNFAIP3 MN1 NPEPPS PGM1 UHRF1 RNF19A LOX ANKRD37 ADM TES ERRFI1 ZNF367 RALA FAM13B STC2 MT1X SAP30L RPL23AP42 METRNL TNIP1 PRAG1 PNMA2
SLC38A1 LGALS8 LDHA LIMS1 DTX4 BCAR1 FBXO32 CGNL1 PMEPA1 BHLHE40 RSRP1 IFIT1 ST8SIA6 AC113404.1 FAM111B AJUBA MTSS1 PGF DLL4 GDF6 AK4 ARLN SPRY1 TENT5A DHFR

Down-regulated or lower (250):
SPG7, BMAL2, PTTG1, ZNG1E, RP11-38O23.4, TXNIP, PNO1, CCDC71L, SLC35F2, KLF9, CTC-359D24.3, PLA2G4A, PUS7L, NOLC1, NAV3, NCEH1, MTFMT, CD47, TTC4, CARNMT1, FRA10AC1, ODC1, DCAF13, RNF168, PCMTD1P2,
SACS, NPIPB9, EPAS1, PA2G4, DNPEP, SOX11, NMT2, AMD1, SH2B3, MOSMO, CBX6, LAMC2, GEMIN5, CUTC, YBX3, LRRC37A, METTL8, MRPL22, PHACTR1, DZIP1, CACNA2D1, NEGR1, SIK1, DAB2, ZPR1,
HMGA2, IMPACT, BTBD9, EEA1, ARSJ, DDX21, PLEKHA3, NCALD, ECI2, TMA16, SLC39A10, CISD1, SMIM14, NXPE3, RSPO3, CFAP97, IL33R, FOSL1, L3HYPDH, ANK3, FAN1, IL18R1, TNIK, C6orf120, ZNF302,
ZCRB1, SEMA3A, MYPN, SLFN5, EPHB2, ZFP36L1, RAB12, KCTD12, PRKAR2B, MARCHF6, GDPGP1, MIB1, CTD-2207O23.3, SLC7A11, TIPARP, KCNJ2, TMEM33, IFT57, FGF5, HIPK2, RIOK1, RP11-217O12.1, DBF4, SMIM11, DAAM1,
H6PD, TMX4, ETV1, DDX60L, DKC1, MBLAC2, BLOC1S5, MRPS27, UFL1, LRP8, GTPBP4, SUPT3H, CCBE1, VEPH1, NOC3L, GPM6A, CLMP, ATG4A, GPATCH4, GREM1, AK5, FIGN, MARVELD2, WDR3, NECAB1,
PTX3, ANKRD28, NIPSNAP2, ALCAM, HGF, IL1R1, NLGN1, UQCRFS1, PMS2, MLLT3, LOXL3, MALSU1, ZEB2, URGCP-MRPS24, TTF2, SLC7A14, NADK2, RARB, FST, SRFBP1, AXL, SNCA, EMG1, STX17, TYSND1,
PRMT3, PSD3, FEZ2, LCMT2, CREB5, TMEM106B, TBX18, POLR1B, GOLM2, CCZ1, POLR3D, BTN3A2, VCAM1, FASTKD3, EEF1E1, UBE2G2, ETF1, MAK16, NRIP3, GCLM, KCNJ3, LIG4, CYLD, MAP2, RRP1B,
COX18, NR1D2, CASP4, CCNH, CCDC25, ZFAND1, ARRDC4, CIRBP, CTBS, DHX33, ZNF697, DKK1, LPAR1, RNF141, MBD2, TRIB3, SYNC, NALF1, IDH3A, ATP1B1, IFNE, HABP4, SMIM30, SEPSECS, GCOM1,
SLC4A7, RGS4, RSL24D1, ODAD2, ZHX3, YES1, SCML1, ADAMTS9, APOOL, BMPR1B, FGF2, RIOX2, FBXL5, ZC3H6, SINHCAFP3, NTM, DESI1, NAPG, ADAT2, GCFC2, SHISA2, LDLR, ZNF121, TBC1D1, ANGPT1,
SYNJ2, CDH11, SDAD1, POLR1F, SLC25A48, ANKRD42, NOTCH2NLA, HS3ST1, PROX1, INPP4B, AC013461.1, PARD6B, SLC7A2, KCNJ15, FUT8, COA7, PEX19, GNG12, PDCD1LG2, ZFP91-CNTF, POLR3G, PALS2, CADM1, AMFR, ZDHHC4
